Fzd3 Celsr3 Mutant Cortex GSE77081 2
Mus musculus, Enrichr library RNAseq Automatic GEO Signatures Mouse

Study: GSE77081
Set type: genes differentially expressed between conditions of a GEO RNA-seq study

Up-regulated or higher (250):
Fbxo7 Klf9 Cyb5r4 Sfrp2 Opcml Hrk Stmn4 Cyp46a1 Eef1a2 Pcdh7 Cnr1 Gm3558 Foxp1 Ahcy A830018L16Rik Ptk2b Gm4322 Rrbp1 Atp1b1 Npy Ids Fam174b Scn2a Rnf152 Ddb2
Mical2 St6gal2 Rapgef5 Dynlt1a Slc26a7 Rph3a Dkk3 Smim14 Cdkl5 Pus7 Plppr5 Abcb8 Caskin1 Arid5b Phf24 Akr1c19 Gm3002 RP24-364D22.5 Chl1 Scube1 Wscd2 Gm10359 Gm13123 Gaa Col15a1
Syt4 Gm5796 Gabrg3 Ppm1h Akap7 Cyth3 Cacna2d2 Tmtc4 Arl15 Thsd7b Syn3 Rgma Itpr1 Npy1r S100a10 Ccl28 Necab1 Elapor2 Lonrf2 Gm10340 Tmem181b-ps Rgs4 Chst2 Col5a1 Cep15
Usp43 Dlg2 Dmtn Cav1 Pcdha4 Atp2b1 Tbc1d24 Sell Tgfb1i1 Gabbr2 Gm13688 Cav2 Cdkl2 Hs6st3 Rps7 Pkia Atp6v1g2 Baiap2l1 Tmem181a Prkcg Met St8sia3 Clstn2 Shisa9 Gm3194
Gm5436 Nrip1 Tpd52 Slc12a2 Camk2b Arg2 Kcnq5 Gm18609 Capza1-ps1 Trpc4 Ppfia4 Mtss2 Tmem158 Oxsm Lrrn3 Gm2897 Hecw2 Atp8a1 Dzip1 Rps6kl1 Gabra5 Myc Cxxc4 Dok5 Syn1
Slc1a1 Slc16a7 Gm10406 Agtpbp1 Lamtor3l Trpm3 Kcnj2 Gsdme Arpp21 Ncapd2 Gm2974 Pla2g4e Snhg11 Rspo2 Rab6b Gabra2 Kif26b Gm3526 Ncoa4-ps Prokr2 Rbms1 Slc4a10 Tafa2 Ccbe1 Slc24a3
Gabrb3 Gabrb1 Klhl4 Gm3020 Cdh6 Ahi1 Zfp729a Diras2 Ppfia2 Gm3383 Pcdh9 Cadm2 Tmem72 Stambpl1 Gpm6a Lsamp Reps2 Gucy1a1 Tnr Ntrk2 Gm6166 Adam22 Dtx4 Fgf14 Gucy1b1
Grem1 Sema7a Dock9 Bcl6 Tlcd4 Grm2 Gm7353 Rab15 Msra Nup35 Gm3373 Mef2c Marchf1 Rpl15-ps2 Dlgap1 Gpd2 Nefl Stk32a Osbpl1a Dtna Ptprd Tgif2-ps2 Sh3bp5 Sprn Tma7
Pcsk2 Frmpd4 Faah Nefm Ablim1 Unc5c Ppp2r2c Luzp2 Nr4a2 Rasgrf2 Rims4 Mast4 Farp1 Selenop Sgk1 Rpl29 Rpl31-ps21 Ajm1 Zfp708 Gm10409 Grm3 Ntm Stx3 Pgm2l1 Flt1
Ptprk Bhlhe22 Hpcal4 Gabrg2 Lrrc55 Gapdh Daam1 Pik3r1 Ptprn2 Apoe Depp1 Gas7 Klhl14 Ccdc57 Kctd4 Qpct Stum Gabra4 Arhgdig Klhl1 Lgr4 Gm12671 Satb2 Caly Rps2

Down-regulated or lower (250):
1700010B08Rik, Abcf2, Actl6a, Actr3-ps, Adgra3, Adgrg1, Adi1, Ahcyl, Ankrd6, Anp32b, Apex1, Arhgap11a, Arhgap19, Ascc2, Aspm, Atad2, Atp6v0c-ps2, Aurkb, Baz1a, Birc5, Btbd9, Btg2, Btg3, Bub1b, Capza1,
Cat, Ccna2, Ccnb1, Ccnd1, Ccnf, Cdc20, Cdc25c, Cdc6, Cdca2, Cdca3, Cdca5, Cdca7, Cdca8, Cdk1, Cdk2, Cdk2ap1, Cdk4, Cdkn2c, Cdon, Cenpa, Cenpe, Cep55, Chaf1a, Chd7, Ckap2l,
Clic4, Clspn, Col22a1, Ctdsp1, Ctnna1, Cwc22, Cwc22rt1, Cwc22rt2, Cwc22rt4, Cwc22rt5, Cwc22rt6, Cwc22rt7, Dbi, Dcaf6, Dlgap5, Dnah8, Dpf3, Dtl, Dusp16, E2f7, Efnb1, Ehmt1, Eomes, Esd, Espl1,
Ezh2, Fam167a, Fanci, Fech, Foxm1, Foxo4, Gas1, Gli2, Glo1, Glo1-ps, Gm11868, Gm13394, Gm14292, Gm14654, Gm20474, Gm2163, Gm5576, Gm5641, Gm5909, Gm6206, Gm7658, Gpsm2, Grb10, Gsta4, H2az1,
H2az2, Haus4, Hells, Hey1, Hk2, Hmga1b, Hmga2, Hmgb2, Hmmr, Hnrnpm, Id4, Ift70a2, Igf2bp2, IL1F9, Incenp, Ints7, Iqgap2, Itpk1, Ivd, Kif15, Kif20a, Kif22, Kif23, Kif2c, Kif4,
Knstrn, Kpna2rt, Lbh, Ldhb, Lfng, Lig1, Lima1, Limd1, Lmnb1, Lpar1, Ltbp1, Macroh2a1, Mcm2, Mcm3, Mcm4, Mcm5, Mcm6, Mcm7, Mki67, Mocs2, Mpc2, Mrpl17, Myo10, Ncapg, Nckap1,
Ncoa4, Nde1, Nelfcd, Nes, Neurog2, Nfatc2, Nhlh1, Nono, Npc2, Npm1, Nr2e1, Nub1, Nusap1, Palld, Parp1, Pax6, Pbk, Pdzrn3, Peg10, Phc2, Pik3r3, Pkdcc, Plagl1, Plk1, Pold1,
Pole, Ppp2r2b, Ppp2r5a, Prc1, Prdx2, Prom1, Psat1, Psme3, Ptbp1, Pygb, Racgap1, Rack1, Ran, Rasgef1b, Rasgrf1, Rbm20, Rbpj-ps3, Rcbtb2, Rcc2, Rcor2, Rfwd3, Rhbdl3, Rnd2, Rnd3, Rnps1-ps,
Rprm, Rps14, Rps7-ps3, Rrm1, Sack1d, Septin11, Sfrp1, Sft2d1rt, Sgo1, Sin3a, Sinhcaf, Slc20a1, Slc25a5, Smc4, Smo, Sox6, Spag5, Spata13, Ss18, Sstr2, St18, Tacc3, Tbc1d4, Tcf12, Tcf7l1,
Tead2, Tedc1, Tfap2c, Tgif1, Tgif2, Tk1, Tmem176b, Tmem41b-ps, Tmpo, Tmsb15b1, Top2a, Tpx2, Txnip, Ube2c, Uhrf1, Vim, Wee1, Yap1, Zc3h3, Zfhx4, Zfp219, Zfp516, Zfp521, Zfp703, Zfp949
